Organism: Homo sapiens
Source: Enrichr library LINCS L1000 Chem Pert
Set type: genes differentially expressed after treatment with a drug or compound
Resource: https://clue.io/

Up-regulated or higher (59):
OGT, TMED10, ARHGEF7, ADGRE5, ZNF783, ADH5, ARSD, OGFRL1, NVL, ZNF646, RBCK1, H2BC8, P2RY14, AP1M2, P2RY2, EPHB2, RTN3, CASP10, CACNG4, RAB27A, ACAA2, ZNHIT2, RASGRF1, HTR5A, ABCA6,
ZNF132, PPFIBP2, LILRB3, CEP72, NOTCH1, APOC4, UBR5, CAP2, FPGS, ARHGAP35, AURKA, PRP4K, IL13RA1, AKAP13, CBFA2T2, ASCL3, CYLD, GAPDH, NPBWR2, PEA15, CREB1, NPHP4, PPIA, MVB12B, MAGOHB,
CCHCR1, HEMK1, APAF1, ABI2, ZNHIT6, CACNG5, CLEC11A, ZNF79, CDT1

Down-regulated or lower (47):
ABCC6, CUL4B, BCAT1, CD86, CD7, ACHE, AP3S2, C2CD2, DAXX, BCL6, ZSCAN12, GPR25, ALDH6A1, ZZEF1, OXCT1, ZNF862, CNDP2, BAD, SLC27A3, PWP1, MYBL2, ARHGDIB, ZYX, CFAP68, CCL19,
ZNF93, BTN3A1, SGF29, HROB, CHD3, LSR, UBE3C, QTGAL, GPAA1, DPYD, CFLAR, ATP5MJ, CDKL5, ITIH3, CDKN1C, ABCC8, CLTB, GRK3, NRG1, FKBP4, SPDL1, SQOR

Set: CPC006 LOVO 6H-BRD-K60219430-10.0
